# BRD-K72414522_AZD-5438_SKBR3_3_h_1.11_um

Organism: Homo sapiens
Source: Harmonizome dataset LINCS L1000 CMAP Signatures of Differentially Expressed Genes for Small Molecules
Set type: small molecule perturbation
Association: gene-small molecule associations by differential expression of gene following small molecule perturbation
Measurement: gene expression by L1000 assay

Increased expression (42):
COL11A1 FLNA AKR1C2 TSPAN8 REG1A 1060P11.3 XIST MOXD1 FGFR3 AKR1C1 APOA2 ME2 ALDOB ID1 GATA2 FABP1 ZNF91 FBXL12 CCND1 KLF4 EMP3 TUBB2A H1-2 BHLHE40 PIR
ECM1 FN1 GPC3 MMP11 ANXA4 ISG15 CTSK LEF1 TUBB2B PCK1 OPHN1 SPINK1 UQCRH ADH1B ASPN MN1 FBLN1

Decreased expression (44):
- AGTR1 (angiotensin II receptor type 1)
- APLP2 (amyloid beta precursor like protein 2)
- AURKA (aurora kinase A)
- AUTS2 (activator of transcription and developmental regulator AUTS2)
- CA12 (carbonic anhydrase 12)
- CANT1 (calcium activated nucleotidase 1)
- CCNF (cyclin F)
- CCNG2 (cyclin G2)
- CD36 (CD36 molecule (CD36 blood group))
- CENPA (centromere protein A)
- CLDN4 (claudin 4)
- CSTA (cystatin A)
- DDAH1 (dimethylarginine dimethylaminohydrolase 1)
- DDX3Y (DEAD-box helicase 3 Y-linked)
- DUSP1 (dual specificity phosphatase 1)
- EIF5 (eukaryotic translation initiation factor 5)
- FAS (Fas cell surface death receptor)
- GABRP (gamma-aminobutyric acid type A receptor subunit pi)
- GALNT3 (polypeptide N-acetylgalactosaminyltransferase 3)
- GARRE1 (granule associated Rac and RHOG effector 1)
- GNAI1 (G protein subunit alpha i1)
- HERPUD1 (homocysteine inducible ER protein with ubiquitin like domain 1)
- HOXC6 (homeobox C6)
- HSPA1A (heat shock protein family A (Hsp70) member 1A)
- HSPA2 (heat shock protein family A (Hsp70) member 2)
- IGKC (immunoglobulin kappa constant)
- KIF20A (kinesin family member 20A)
- KRT14 (keratin 14)
- LAMP5 (lysosome associated membrane protein 5)
- MARCKSL1 (MARCKS like 1)
- MET (MET proto-oncogene, receptor tyrosine kinase)
- MNDA (myeloid cell nuclear differentiation antigen)
- NFIB (nuclear factor I B)
- NIBAN1 (niban apoptosis regulator 1)
- NNMT (nicotinamide N-methyltransferase)
- PEG10 (paternally expressed 10)
- PTGS2 (prostaglandin-endoperoxide synthase 2)
- RPS4Y1 (ribosomal protein S4 Y-linked 1)
- SLC6A14 (solute carrier family 6 member 14)
- SORBS2 (sorbin and SH3 domain containing 2)
- SRGN (serglycin)
- TACSTD2 (tumor associated calcium signal transducer 2)
- TBC1D9 (TBC1 domain family member 9)
- YKT6 (YKT6 vesicular SNARE protein)
